# JNJ-10191584

Organism: Homo sapiens
Source: Enrichr library LINCS L1000 Chem Pert Consensus Sigs
Set type: genes differentially expressed after treatment with a drug or compound
Resource: https://maayanlab.cloud/sigcom-lincs/#/Download

Up-regulated or higher (249):
MMP10, MICAL2, POLR3B, TDO2, LTBP1, KRT23, PDZD8, P3H2, NELL2, LAP3, RUNX1, OLFM1, ABCD3, CREB1, SERPINF1, FCER1A, VTCN1, KCNS3, SFPQ, AQP8, MRPL35, HP, ID1, HSPA13, TMPO,
LXN, NDC1, CAVIN3, RBM34, MAN1A2, CCNA2, KIF23, LHFPL6, THBS1, CPA3, RAB32, HAT1, CCNB2, BEX3, ADAM28, SCGB2A1, IFIT1, CCNB1, RPRD1A, KIF20A, TM9SF3, SST, PLK1, FGFR3, SOSTDC1,
NR2F2, THBD, VCP, PLA2G2A, EIF5B, CAMKK2, CA2, GTPBP8, PIN1, SLC30A1, TACSTD2, DEFB1, R3HDM1, SLC38A2, TMED5, MRPL13, DNAJC7, SHB, GNAL, LAMP3, RXRA, HEY1, KIF5B, GRB2, RAB2A,
PBX3, NOL11, HNMT, SERPINA3, MDFIC, IFI44L, ABRAXAS2, HOXC10, TF, ST6GAL1, BCL11A, SPC25, LEPROT, SERPINC1, NXN, GALNT3, SUMO3, MAIP1, ERLIN1, PTTG1IP, GUCY1A1, ANAPC1, EEF1E1, HAS2, ACAT2,
CLP1, TMEM177, NAT1, ARMCX2, ENC1, SLC26A2, SIVA1, MRTFB, IGFBP1, OBSL1, NUDT4, TSPAN12, PID1, SNCAIP, SATB2, IL1R1, PURA, WDR7, EXT1, CP, SAA4, CLTC, ZG16, TXNDC9, SPEN,
NUP85, PAEP, EPHA3, CKAP2, MX1, SLC44A4, CLEC2B, MS4A12, ARL5A, FKBP11, MRPS2, ITPRID2, RNF128, CDCA3, AKR1C2, PON2, CLDN10, APOC3, OXA1L, ZC3HAV1, PTCD2, FKBP1B, TGM2, DENND1B, ZNF586,
GNAI1, MRPS30, SLC9A6, ASF1A, MINPP1, FLRT3, SHLD2, ARMC1, DNAJA3, MRPS28, TMEM70, CDC42EP4, AURKA, NEDD4L, PSAT1, SLC2A10, TFPI, DLGAP5, ASXL2, FASTKD5, TRIM8, PLK2, STEAP3, MRPS7, FOXC1,
ABCC4, HDC, IFI44, TMEM126B, MAPK13, FHOD3, ID4, CST6, SNAI2, SLC4A4, SMAD1, TGFBI, CFB, AHNAK, PXMP2, GPATCH8, CCNF, EIF5, TNFSF10, PAPSS2, UPK1B, ATP10A, NSF, PSMD11, GNAQ,
PBK, MPZL2, MRPL58, MYL9, NNMT, TLK1, AZGP1, CPB2, PPP2R3A, BUB1, HSPA14, CYP1B1, DDX21, SOWAHC, NPY1R, FMO3, HNRNPM, LBP, SPON1, ASNSD1, JAG1, LGALS2, RRS1, ALCAM, SHROOM2,
ADH1C, FAM171A1, MT1E, STARD7, GUCY1B1, CNN3, FABP1, PLEKHF2, PLAC8, DHCR24, PCLO, CXCL14, WAPL, EDEM3, GLO1, CDCA4, MTDH, AGT, MT1M, MECOM, EPHB6, NEO1, ACSL5, OIP5

Down-regulated or lower (248):
CAV1, LCK, PNRC1, GPRC5A, PLS3, PIK3IP1, DNTT, IL1RN, PFKP, BSG, GSTK1, TUFT1, EIF2S3, COL7A1, VDAC1, PCDH9, FHL1, S100A11, F13A1, BMP2, SCG5, CD55, CYFIP2, YBX1, CCL5,
NKG7, HSBP1, CAMP, TOX, CCL4, SPARC, TCN2, PHLDA1, WLS, HOPX, HK2, DACH1, IGLL1, CD99, ATP8A1, LYZ, CD9, MAB21L1, PDGFRL, MYO5C, DAP, ZFP36, CLIC3, BCL2A1, SDC4,
GRN, PDK4, POMP, ANXA4, TLN1, HILPDA, TMEM147, OPN3, OXTR, UBB, COL6A1, MAGEB2, ANXA3, PALLD, FBN2, KLRK1, C1S, JUND, EFHD2, S100A9, NUTF2, CRCT1, PERP, DDIT4, SLC12A2,
COL6A3, ECM1, MAGEA1, GPNMB, CCL18, GOLGA8A, SYNM, TNFSF4, CD79A, ITGAL, CCNB1IP1, VPS37B, MAGEA12, RBCK1, HNRNPL, ZYX, PLCB4, RHOB, ARGLU1, PAN2, MINK1, CRNN, TFF3, CEACAM5, APOLD1,
PTPRA, POLR2I, LMOD1, ISG20, S100A8, SERPINB5, FOSB, HDDC2, CD320, RHCG, CD81, SPRR1B, PDLIM1, G6PD, IL13RA2, ZDHHC11, ARHGAP25, MSX1, GPSM3, CEACAM6, HPCAL1, ACKR3, TPM4, GNAS, TNIP1,
TSPAN7, EZR, ZNF160, RNF19B, MDK, CSTA, STXBP2, ATP6V1D, TEX10, RCAN1, GRK5, RASSF2, TRIM16, HMG20B, PBXIP1, UBA1, TSPAN13, NDRG1, MS4A1, COX6B1, GCH1, ITIH5, ATF3, PTPRCAP, RNF167,
APOD, LILRA2, ALOX15B, NRCAM, GZMK, PRSS3, DENND3, PLBD1, PMP22, HSPA6, TSC22D3, TFF1, ZSWIM8, RGS16, PHYH, PIM1, SAT1, UPP1, ANXA5, SLCO4A1, COL9A2, RBPMS, CCL20, HMGA1, GALNT12,
SCRN1, CSRP2, SPARCL1, CAPNS1, S100A14, C2CD5, MXRA7, ALDH1A1, TWIST1, HNRNPH1, MTMR11, LPIN1, STK39, CHMP4A, ZEB2, MAGEA6, PCP4, MAGEA3, CFD, GPI, SULT1C2, GDF15, CD72, BLNK, S100P,
RELB, RRAGD, KRT81, AGR2, SERPINB2, CDKN1A, SAMD4A, ITPR3, LOXL2, GADD45B, GREM1, PSAP, ARID5A, IER5, CLU, TRH, FUCA1, NR0B1, CXCL3, FAR2, SLC67A1, S100A12, SDCBP, CASP2, TGIF1,
CXCL5, NKX2-1, SCPEP1, PRF1, ITK, NEBL, LCN2, IKZF1, MLF1, WDR45, KLF11, SQSTM1, SERPINB9, LGALS3, CDK5RAP3, STC2, F2R, ZNF589, ZNF117, CHAC1, ARRB2, AKR7A2, GOLGA8H
